Set: UHRF2
Organism: Homo sapiens
Source: Harmonizome dataset CM4AI KOLF21J CRISPRi Gene Perturbation Atlas
Set type: gene perturbation
Association: gene-gene perturbation associations by differential expression of gene A following perturbation of gene B
Measurement: gene expression by RNA-seq
ubiquitin-like with PHD and ring finger domains 2, E3 ubiquitin protein ligase. This gene encodes a nuclear protein which is involved in cell-cycle regulation. The encoded protein is a ubiquitin-ligase capable of ubiquinating PCNP (PEST-containing nuclear protein), and together they may play a role in tumorigenesis. The encoded protein contains an NIRF_N domain, a PHD finger, a set- and ring-associated (SRA) domain, and a RING finger domain and several of these domains have been shown to be essential for the regulation of cell proliferation. This protein may also have a role in intranuclear degradation of polyglutamine aggregates. Alternative splicing results in multiple transcript variants some of which are non-protein coding. [provided by RefSeq, Feb 2012] (NCBI Entrez Gene Database, 115426)

Increased expression (254):
SPINK4, DIRAS2, GPR26, GPR22, SPINT3, SERF1A, RFPL3, UBE2U, TRPV5, ADAMTSL5, TPSD1, BSX, SSTR5, ASB17, PRELP, MGAM2, CELA3A, CAPNS2, SIRPB2, EPB42, CCL5, GJB3, HBA1, KCNJ8, PAX4,
GUCY2D, PTGER1, PCDH8, HAND1, PRDM1, ARSH, EMCN, FGF7, FAM81B, TSSK1B, DBH, ZC3H11B, LOXL4, ASCL1, ITIH2, LOC105378220, CACNG1, TDRD9, DPPA3, MAGED4, SHE, LRRC61, B3GNT6, MMP20, ZNF705D,
IL2RA, GALR3, ASCL2, CIMIP1, CD300LF, MYH7, FRG2C, KRT83, FIMP1, FMOD, SLC2A2, BDKRB2, GCSAM, SELL, UGT2B4, MCHR1, PTH1R, EPCIP, TEX53, IRF2-DT, TMEM225B, GARIN4, CABCOCO1, ETFBKMT, CBLIF,
ASDURF, SEPTIN14, SLC7A13, LEKR1, KL, MLANA, GOLGA6L4, LIPF, PVRIG, HHEX, P2RY6, GJA4, TMPRSS11D, LY86, SPOCK2, ZNF503, CDH5, C10orf67, LRIT3, LTK, GPR85, TAS1R1, FGFBP1, ARHGAP15, LRRC3C,
SAA1, S100G, PRR18, C1QL2, IL5, IGFL3, CYP8B1, TRADD, HTR1E, TRIM55, POU2AF1, RANBP3L, NUPR1, LMOD2, LMOD3, TAT, IL1A, TEKT5, SLC52A1, ERICH6B, LCN1, IGFBP1, RNF112, GPR12, RSPH10B2,
S100A14, SPANXD, ETNPPL, CLRN1, ANKRD60, ANKRD63, DGCR6, CHI3L1, PCDH19, TRIM7, LRRC25, NYX, DEFB136, TM4SF19, WNT2, CLEC18B, CXorf58, SFTA2, DRC1, LY6G6C, SOSTDC1, DAW1, SLC6A20, RGCC, HRCT1,
CNGB3, PLA1A, LY96, CD200R1, NT5DC4, GFRAL, B4GALNT1, SYNGR4, NR5A1, ITGAM, CHRM1, PLA2G4D, OR8H1, CMTM5, ZBED6, OR1B1, TBC1D28, GLRA1, SUN3, CETP, OR11G2, RNF224, RGR, EPO, PSORS1C2,
SCN3B, GH1, TSKS, GRAP2, VHLL, LANCL3, GALNT5, VWC2L, RPA4, TEX35, GYPB, PATE2, BMX, PTPN7, PPP1R3C, EFNB1, DPEP1, PCDHGB7, COG3, LRRC39, PSMG2, OXR1, SLC25A21, SEC61A2, ARHGAP22,
KIAA0319, SLC43A3, OXTR, GLRB, CD86, SPMIP2, PODNL1, CST3, GSR, BIRC2, SEC22B, GREB1, UQCC4, SLC25A15, DNAJC15, EIF2D, ATP5F1D, CLEC19A, GPR27, KCNS1, BTC, DCAF4L1, RBPMS, TSNARE1, LRRC4B,
GALNTL6, GNL3L, APOL2, TGFB1, NTN5, ANXA2, IFT80, TBC1D1, GPRIN3, MAPK8, SPDYE17, AP4S1, BAP1, SESN3, AK3, SNX29, STK38L, LYPD6B, MFN2, MYO6, MOSPD2, REL, DDX27, GMEB2, CDK16,
H2AC21, CCND1, STARD10, CNPPD1

Decreased expression (104):
NPIPA6 RFPL2 WNT3A PTGER3 MPL SERTM1 PRSS27 MADCAM1 LKAAEAR1 RP1 C17orf78 C22orf23 SP100 SH2D6 CDNF LOC122526780 NECTIN4 STAT4 MYL10 LGSN RGS22 KCNAB3 TMEM235 AMBP POLR2J2
CRLF2 GLUD2 ACSM1 CAGE1 CDK20 KLK14 CBX8 GCNT3 FAM240C PCDHA13 ANKRD53 F2RL2 MESP1 FBXO43 NSF PHF20L1 PSIP1 CPED1 CUEDC2 ZNF331 AMER1 MGLL NOL4 DNAL1 PTGES3
PES1 G6PC3 MAMSTR NEDD8 SPIB TRPM4 PRKAR2B CD4 CAPN3 NCF2 ACSL6 ADGRE5 DEK KRTCAP3 SEC31B CLIC2 CYP4Z1 MYO15A PNMA6A LGI4 H2BC10 PGGHG EDA FMNL2 NEMF
MYO18B WDR72 ZAN UHRF2 LMO3 DIMT1 KATNAL2 SFT2D2 CHCHD10 CHST7 ZBTB7A PTPN4 RASD1 PRSS3 DOLPP1 GPR137C SOX4 PSME1 RASA4B SEC14L2 CETN3 LDAH SMIM10L2B ZW10 LHFPL2
CXADR GPC5 APPL1 CRB3
